Organism: Homo sapiens
Source: ChEA3 benchmark signatures
Content: genes that go up after a single transcription factor is knocked out, knocked down or overexpressed (GEO study)

Genes (542):
RPS8, MUC1, LBR, PURB, STC2, RPS20, RACGAP1, RPL12, PIP4K2C, HNRNPUL1, RPL9, SLC25A6, CALM2, RPL31, DDR1, ITPK1, CYCS, SLC3A2, UBE2D3, CTNNB1, RAN, RBBP8, HSP90B1, RNASE3, RPSA,
SMC4, PSMD5, AHCY, DCTN5, ARHGEF12, H2AX, KRT8, SRP9, KRT18, DGKZ, MARS1, FRS2, TMEM106C, ATL3, SNRNP200, LMNA, MT-CYB, TCEA1P2, EEF1G, RPL29, RPL13A, PLK2, PPP2CA, ACTB, H2AZ1,
ANLN, WDR26, RSL24D1, TP53I11, YWHAQ, TMEM132A, ERMP1, KPNA2, SEPTIN8, BRWD1, JPT1, TOP1, ABCA12, ERBB3, NNT, SERP1, RTN3, SF3B2, MTDH, RPS27A, NFE2L1, IDH2, RPL19, TARS1, PGK1,
TPT1, SOWAHA, ELF5, USP9X, LARP1, RPL35A, ADAM9, CAND1, GARS1, BZW1, B4GALT1, SON, CCDC47, HSPA5, UBE2Z, PEG10, NUFIP2, ASNS, FZR1, AVL9, OLFM1, RPL26, INPPL1, KDM4B, SHMT2,
H1-0, PPT1, INTS1, CANX, DAZAP2, RPL27, EIF6, CDK4, CBX5, DEK, MYH9, PLEKHB2, LDHA, HNRNPUL2, STT3A, MICB, AP2B1, NRIP1, EIF3D, RPL23, TAOK1, KIF1C, RC3H2, YWHAB, PRPF8,
EIF2S3, PLXNB2, CCND1, GSTM3, PRRC2B, PTGES3, POLR2A, RDH11, TPX2, ATF4, CERS2, NARS1, ESR1, PIEZO1, HIPK3, RPS23, ACTR2, MAN1A1, CTNNA1, YBX1, CLIC1, TMED2, NUP210, HUWE1, MED13L,
NCKAP1, EIF3E, ZFP91, PAK2, RAD23B, PAFAH1B2, SLC25A3, VCP, AARS1, SCRN1, CFL1, PTGES, CCT3, STIP1, GSPT1, PTPRF, ACAP2, U2SURP, SQSTM1, GNS, DDX39B, SORL1, GOLGA4, TASOR2, APP,
NAP1L1, TMED10, RPS24, CDV3, SUPT6H, GRN, HSP90AA1, XPO1, ATIC, HSPB1, RPL41, CCNB1, PCBP2, RACK1, SERBP1, CSDE1, SREBF2, RPN2, SSRP1, EEF1D, HNRNPH3, TFAP2C, YWHAE, TOMM20, KCTD3,
RPS3A, TM9SF3, F11R, SEL1L, EIF4EBP2, GNAS, SEC24C, EIF2S2, XYLT2, AHNAK, XBP1P1, CDC42BPB, NCBP2, GANAB, CNOT12, TBL1XR1, PDCD4, ATP5F1C, MT-CO2, NEU1, EIF1, ERLIN2, AGRN, CLTC, ST14,
ENAH, LRPPRC, LARS1, NACA, CSNK1A1, HNRNPC, EIF4B, SLC7A5, RPL8, ATP5F1B, SLC1A5, KTN1, USP22, MT-CO1, ATXN7L3B, NPM1, IGF2R, NMT1, RPS5, RPL5, BTN3A3, RPS13, APLP2, NHERF1, CYP1B1,
XRCC6, CALR, HNRNPA2B1, CLU, PARP1, IPO7, LMO4, CLIP1, TUBA1B, HNRNPF, VDAC1, IARS1, DLG5, RAB11FIP4, DDX5, VDAC2, PRKDC, SIAH2, NONO, SARS2, AFF4, DCTN4, MT-ND4, ZBTB5, CRABP2,
MTRNR2L12, SMG5, RAB11A, RPL17, SEPTIN9, GTF2I, RHOB, NUCLEOLIN, CBX3, ESRP2, NDST1, NBR1, UBB, BLTP2, RSL1D1, VPS26B, PPP1R15B, RPL10A, SELENOT, TACSTD2, SP1, SET, UQCRC2, CERS6, PPIA,
TWF1, RPS25, RPS19, PTP4A2, SRRM2, EIF3L, FOXA1, CHCHD2, MORF4L1, RPL15, ELOVL5, UHMK1, ANKRD52, RPL7, FAM120A, CSE1L, RPLP1, RPL18, RAB7A, LAMP1, EHF, EHD1, H3-3B, TCP1, EIF3C,
HOOK1, HSP90AB1, REEP3, ILF2, RPS18, RPS3, CCNG1, MBTPS1, EIF4A2, EIF4H, CCT5, CKAP5, ERP29, SLC40A1, SHC1, COX6A1, TMT1A, CCT8, ST13, WDR45B, NPEPPS, ACTG1, SLC25A5, EEF2, PSMD2,
MTHFD2, CTTN, STMN1, RCN1, HNRNPA1, PDIA3, SEPTIN7, G3BP1, CDC27, CEP55, WWC3, S100A11, NOMO2, SPTLC2, GHITM, RPL14, XPOT, CCT4, CCNI, ADAM15, ESRP1, RPL30, HOMER2, IMPDH2, SUN1,
DDX17, TACC3, SPTAN1, API5, RTN4, OAZ1, DENR, RCC2, DERA, RPL32, CAPRIN1, CALM3, JAK1, GNA13, GAPDH, GREB1, RPS4X, NOMO1, RPLP0, HMGN2, EIF3B, MT-ND4L, TOP2A, MT-ND1, MT-ND5,
HSPD1, TMPO, KPNB1, CTSD, RNF40, DUSP3, RPL22, PTP4A1, AZIN1, PTMA, KIF3B, KITLG, RAP2C, TP53I3, SRPRA, SRSF6, CELSR1, KIF5B, MATR3, RPS15A, NQO1, PTPN11, EEF1A2, EFR3A, BCLAF1,
RPL7A, GMPS, LIN28A, H3-3A, DDX21, GDI2, RPS17, NUDT21, RPL6, SRSF1, PABPC1, RPS2, SAPCD2, CPT1A, RPS11, DYNC1H1, IGFBP4, MKNK2, UBC, HMGB2, EIF3H, RPL3, GSE1, UGCG, MACROH2A1,
HMGN1, ATP2A2, RBM3, THBS1, IL6ST, PTTG1IP, PRPF6, PGAM4, PAPOLA, PDZK1, LITAF, PPP1CC, SYNGR2, ECT2, AMFR, MTCH2, ZNF664, CTNND1, TXNRD1, HNRNPU, SEC61A1, RPS7, TMX2, TPM3, EIF4A1,
RAB11FIP1, EIF4G1, DSP, MYOF, RBM8A, SCARB2, RPL4, CHD4, EIF3M, FLNB, OGA, DHX9, SUCO, RPL38, RAD21, TUBB4B, MRFAP1, RPL23A, ATP5F1A, DDX42, FKBP4, EIF5, MAPK6, RPS14, EIF4G2,
LGALS1, UBA1, ARFGEF1, TTC39A, RPL37, RPS6, ALCAM, SEPHS2, MT-ND2, HSPA9, RPS27, RBBP7, STT3B, ITGB1, ENO1, DDX3X, UBE2C, YARS1, ALDOA, CTSB, PPP6R3, TRAM1, PKM, RABEP1, KRT19,
ARHGAP35, AHCYL1, FXR1, CCT6A, FTH1, LSG1, OSBP, MT-ND6, HDLBP, RPL27A, AP2M1, SMARCD2, RPS10, RPL11, EEF1A1, DCAF6, CCDC6

Experiment: HOXA11 SIRNA T47D HUMAN GSE79586 RNASEQ UP
